Organism: Homo sapiens
Source: Enrichr library L1000 Kinase and GPCR Perturbations
Set type: genes differentially expressed after knockdown, knockout, mutation or overexpression of the named gene
Resource: https://clue.io/

Up-regulated or higher (300):
AANAT, ABCA2, ABCA5, ABCC8, ACVR1B, ADAM5, ADAMTS20, ADGB, ADRA1B, ADTRP, AFDN, AFF3, AGPAT4, ANKRD26, ANKRD34C, APBA3, APOC2, ARL15, ASB8, ASMTL-AS1, ATF7IP, ATP2B3, BAG3, BBS7, BBS9,
BNIP2, BPHL, C2orf68, CACNA1G, CALCB, CAMK1G, CAMKK2, CARF, CCN6, CD209, CDADC1, CDC14A, CDK16, CDK20, CDK3, CEP112, CFAP410, CHRND, CLCA3P, CLEC16A, CLEC4A, CLEC4M, CNNM2, CNOT4, CNR2,
COG7, COMMD9, COPB2, CPEB3, CPSF1, CROCC, CRYAA, CRYGD, CYP2D6, CYP2U1, CYSLTR1, DELE1, DGCR2, DGKB, DGKZ, DHCR7, DIAPH2-AS1, DIAPH3, DKFZP434C153, DLGAP1, DNAH7, DNALI1, DOK3, DOP1B, DRICH1,
DYRK1B, EFNA2, EFNA5, ELOVL5, EPHB2, ESS2, EXOC7, FAM204A, FAM89B, FAM8A1, FARP2, FASN, FBXO38, FCF1, FDXR, FGF6, FKBP8, FLJ20712, FLJ22184, FOXI1, FOXP3, GABBR2, GALR1, GALR2, GFRA3,
GFRA4, GGCX, GIT2, GLRA3, GNG13, GOLGA6A, GPATCH2, GPR137, GPR85, GPR87, GPX5, GRM5, GUCY1B2, HECW1, HESX1, HOXA6, HRK, HSD17B6, HSD3B2, HTR1B, IFT54, IFT70A, IKZF4, IL5RA, IL6R,
INHA, INSM1, KCNA6, KCNC3, KCND3, KDM8, KIAA0319, KLF8, KLHDC2, KRAS, KRTAP2-4, KRTAP4-7, L2HGDH, LCMT2, LDHA, LGALS13, LMAN1L, LOC100093698, LOC100505960, LOC100507164, LOC257152, LPAR4, LRRC37A4P, LRRTM4, LYPLA2,
LYPLA2P1, MAGEB3, MAGEB4, MAP3K20, MASP2, MAU2, MAZ, MCF2L2, MCRS1, MED14, MED25, MLLT1, MN1, MOCS2, MS4A2, MSMB, MTSS1, MUC1, MYO5A, N4BP2L1, NAA40, NACA, NAP1L1, NCAM2, NEU3,
NIPSNAP3B, NKX3-1, NLGN4X, NPM1, NPY6RP, NR2C1, NR4A2, NRIP2, NXPH4, ONECUT1, OR2F2, OR7E87P, OTC, P4HTM, PAH, PCDHB17P, PCDHGA1, PDPR, PEX16, PHC3, PITPNM3, PKD1L1-AS1, PLCH1, PLCL2, PMS2P4,
POLL, PPP5C, PRB4, PRKAA1, PRKAG1, PRKN, PRMT8, PRPS1L1, PSG3, PSMD5, PTPN22, PTTG2, PUF60, RAB28, RAD52, RASGRP2, RBBP9, RBMY2FP, RERE, RFX1, RNASEH2B, RNF41, ROGDI, RPH3A, RPL17,
RPS16, RPS2P45, RPUSD2, RSF1, SCARB1, SCN2A, SCN9A, SERPIND1, SFI1, SHH, SHOX, SIAH1, SIK2, SLC1A3, SLC26A1, SLC37A4, SLC6A12, SMARCA4, SNTG2, SORCS3, SPEF1, SPG11, SPTB, SRGAP3, SRSF8,
STXBP1, SUSD5, TADA3, TAF6, TAOK2, TAS2R10, TAS2R14, TBCC, TBX10, TBXA2R, TCP10L, TESPA1, TEX12, TEX14, THAP3, THRA, TLE4, TLE5, TM7SF3, TMEM184C, TMEM259, TMEM53, TMEM74B, TNFSF18, TNNI3K,
TPGS2, TRAF3IP2, TRAF3IP3, TREX2, TRMT9B, TTC12, TTC9, TTTY15, USP24, USP27X, VENTXP1, VHL, ZBTB35, ZDHHC11, ZDHHC8BP, ZNF225, ZNF287, ZNF334, ZNF355P, ZNF682, ZNF764, ZNF770, ZNF821, ZNF839, ZZEF1

Down-regulated or lower (300):
RAPGEF2, TMEM50A, HAND2, C1orf216, CLTC, VDR, EIF4EBP2, API5, STYXL1, BCL2, MRPS11, MAN1A2, SRRD, ZNF443, COX11, NALF2, RNF8, SUPT20H, JPT2, PPP2R5D, AOPEP, SPRING1, USP6, PKDREJ, ATP1B3,
USP6NL, GFRA2, CHRNE, TRPC1, PYHIN1, PLEK2, HNF1B, FAF2, SEPTIN7, HCN2, PRSS50, NBR1, DAG1, MRC2, DESI1, FMO1, RFPL1, TRIB1, IQSEC1, KRT19P2, SLC6A6, NOCT, UBAP2, ACD, CYTH3,
TJP2, HROB, GPD2, RABIF, PPAT, CCNF, NSD3, GCNT2, COL4A4, SRSF3, IRAK1, KLRG1, COQ2, RTF2, HAND2-AS1, IL1RAPL2, ZSCAN12, USP53, MTUS1, UFM1, ASPA, ASL, WDR62, SRP54, C6orf47,
RNF111, TMCC2, EVI5, PCDHGB5, DBH, MAP1LC3B, IST1, RPLP0, CARD10, TEX30, LINC00312, IL36R, EN2, PTCH2, PSMA7, SMAD9, POLR1E, ARPC4, UTP18, MNAT1, TEX15, ST3GAL2, FUT8, PGM5, BTK,
DKC1, ATP1B1, CETN1, FEZ1, TP63, SRP72, NCAPG2, OSBPL10, CTTN, PBRM1, ARVCF, KALRN, BET1L, FHL5, CHST15, PHLDA1, AFAP1, QPCTL, TRIP4, SUPT16H, ZBTB38, CCDC93, GKN1, LRP8, TUBA1C,
SH3GLB1, WAC, SEL1L, E2F1, PRDM8, CYREN, KRT8P12, OR7C2, CRBN, RANBP10, MTDH, RPL10L, RPL7A, MAPK1IP1L, ENTPD2, PROS1, POLR2B, P3H1, PPP1R14B, BUB1, ATP6V0B, FN1, GLE1, GHR, S100A13,
BANP, ADAM20, MDFI, EIF3B, EXOSC2, FOXC2, EPCAM, SNU13, EPB41L2, RPS18, TPCN1, IRX4, NUMB, DLX6, TRAV8-3, USP29, ITGB5, GALNT10, THOC1, CBL, ROS1, KLRD1, ASAP1-IT1, NOX3, RNF2,
GTF2E1, ZWILCH, LSM14A, NAGLU, PSPN, CCND3, RASA1, PARD3, TUSC2, EDC3, ATP13A2, WDR55, OXA1L, STXBP2, EIF6, LILRB4, BCAR3, CRELD1, POLR2F, SLC19A2, CA1, TRAM2, PRICKLE3, CAPN7, TCL6,
ATXN1, HRC, MGMT, RPS10, SPDL1, PSMD11, GPKOW, LRRC8E, DPM2, CLDN5, PDCD1LG2, CDY1, KCNG1, CCL22, MPPED1, COX7A1, INPP5K, SNX6, TGFBRAP1, BMI1, FAM182A, MINDY2, RIOX2, TRIM15, MBNL2,
RYBP, TACC1, LTN1, HMGA1, SLC7A6, TIAL1, PTPN12, IGLL1, ZNF358, KRT8, CDC25A, SLC22A8, MAPKAPK5, PPARG, USP1, ABCE1, LINC00474, GNAS, DDX31, SSX7, RERGL, ZC3H14, DUSP7, CLIC5, DUX1,
BLVRB, RALGAPA1, POLR1G, MRM2, ITSN2, NCKIPSD, TTC4, ITCH, ENTR1, HIF1A, HFE, ZNF276, LILRB5, BLTP2, SMARCC1, TBC1D2B, RPS15, CD58, PSMC5, AEN, LGR4, GFPT1, SHBG, EIF3J, LAMB2,
F3, COL19A1, SDHB, TOR1A, IL4R, SLC35F2, GK2, MYOD1, PSEN2, GMPPA, MRM1, DLEU1, MMP11, ZBTB5, FAM171A1, LOC400084, NOX5, GLRX3, CHRNA6, EFCAB11, MRPS16, CLTB, FTL, CCRL2, ATF7

Gene list: PRKCQ knockdown 96h HEPG2
